CPC006 HEPG2 6H-BRD-K52075040-44.4
Homo sapiens, Enrichr library LINCS L1000 Chem Pert

Set type: genes differentially expressed after treatment with a drug or compound
Resource: https://clue.io/

Up-regulated or higher (55):
ACAA2, ACO2, ADH5, ADRA1A, AKAP8L, AKR1B1, ALDOB, AMZ2, ASRGL1, ATG4A, AVP, BNC2, C11ORF48, C5, CBL, CCL25, CDH3, CDHR1, COL4A3, CROCC, DCAF10, DIAPH1, DNASE1L1, FAM234B, FKBP1A,
FN1, FSCN1, GAS2, HEG1, HSPH1, INF2, ING1, ITGB5, ITGB6, KIRREL1, LMX1B, LOXL1, MAPKAPK5-AS1, MEAK7, MELK, NPBWR2, PHGDH, PKP3, PRMT2IP, PTK2B, RBM15B, RFC2, SLC35A1, SYNGR3, TBC1D31,
TCTN3, TMEM94, ULK2, ZNRF4, ZRSR2

Down-regulated or lower (55):
ABCA5, ABCA6, ACKR1, ADAMTS7, ADAR, AP3S2, ATF4, ATP6V0A2, B4GALT7, BDH2, BEND5, BZW1, CADM4, CALR, CCDC33, CCDC40, CHKA, COPS7B, CR2, CTRL, DAXX, DCP1A, DCPS, DCUN1D4, DNAJC1,
DSN1, EGFR, GFAP, GM2A, GNA15, GRM5, GTPBP4, H4C4, IGFBP1, IRF5, ITCH, ITGA7, KAT8, KIAA0753, LDAH, LPGAT1, NALF2, NPEPL1, PDE4DIP, PRUNE1, REEP4, RPA1, SHTN1, STX4, TGFB1,
TLE1, ZSCAN5A, ZSWIM1, ZWILCH, ZWINT
